Fluorouracil-29 mg/kg in CMC-Rat-Spleen-5d
Rattus norvegicus, Enrichr library DrugMatrix

Set type: genes differentially expressed in rat or human cells and tissues after a compound
Resource: https://ntp.niehs.nih.gov/drugmatrix/

Up-regulated or higher (283):
Sec23b Jak3 Mrfap1 Degs1 Abcc1 Fundc1 Adgre5 Cdk19 Cfl1 Wdr1 Inpp5f Cul3 Nup153 Arhgef3 Nek9 Spic Rpsa Npy Acp5 Irf1 Ets1 Rps15 Lcp1 Gstt3 Abi3bp
Wipf1 Tspan3 Plac8 Uba2 Npm1 Plekha1 Acta2 Msl1 Ptprc Zup1 Rbm39 Mast3 Pnp Tcf7 Fcmr Zfc3h1 Txn1 RT1-DMb Cdh1 Ccdc47 Cd37 Wdr13 Ptpn18 Jchain Hnrnpm
Tagln2 Zbtb7a Plcg1 RT1-Da Arl5c Cdc50a Pgk1 Map4k2 Srgn LOC100910973 Kdm5b Cd53 Uso1 Ddx21 Etnk1 Slc40a1 Dock8 Arhgap45 Lsm5 Sparcl1 Secisbp2l Rab24 Pdpk1 LOC641523 Sh2b1
Tnip1 Id3 Tns1 Sypl1 Eif5b-ps1 Zcchc7 Hmgn3 RBMXRT Notch2 Lmbrd1 Pon2 Prkd3 Rab29 Ece1 Ostf1 Rab3ip Smap2 Shank3 Pecr Rack1 Tln1 Jmjd1c Coro7 Cept1 Laptm5
Fth1 Srsf5 Spcs3 LOC494529 Cnot7 Rheb Gdi2 Pan3 Pnpla2 Nop53 Cotl1 Il16 Cert1 Rpl10a Slc25a36 Srsf11 Adamtsl2 Tram1 Tpm4 Pabir1 Hnrnpa1 Nisch Rps20 Arhgdib Ankrd13c
Rps6 Clic2 Serping1 Inpp5b Git2 Bst1 Mgp Dstn Ccz1 Sptbn1 C1qb Smg1 Atg16l1 Cd48 Shisa5 Son Cnp Vsir Snw1 Mob1a Prex1 Sesn1 Zfp36l2 Clk4 Il2rg
C1qc Psma4 Wbp1l Rhoa Gnb1 Ctss Tardbp Morc3 Pgam1 Tbc1d14 Serpinb9 Ly86 Cbfb Rpl39 LOC498277 Rasa3 Fbxl5 Cp Rpl32 Ankrd10 Vegfa Ccl6 Fermt3 Rps5 Dyrk2
Fmnl1 Sh3bgrl3 Ptcd3 Hspa8 Rps19 Tsc22d4 Mfge8 Spop Cav1 Cox7a2l Txnip Cd74 Nek7 Snx5 Pik3cd Tgoln2 Fbxw11 Rpl10 Lrp1 Aif1 Gmfg Vcam1 Eef1b2 Trex1 Clic5
Cxcl12 Trappc13 Rpl29 Ccnt2 Irf2bpl Gspt1 Rybp Ppp1r18 Akap17a Csrp1 Clu Eef1g Ddx6 Unc93b1 Copa Fnbp4 Snn Rfx7 Ltbp4 Entrep3 Pcbp1 Zfp36 Ubl3 Psma1 Slco2b1
Rnf130 Uhrf2 Gpsm3 Rab5if Cebpd Lrrfip1 Aldh3a2 Rpl23 Igfbp3 Rpl12 Zfp36l1 Mycbp2 Trim5 Btbd1 Ewsr1 Mau2 Nubp1 Ogt Arf4 Ldhal1 Pnrc1 Arhgap27 Sash3 Hspe1 Septin9
Hnrnpk Rere Lamtor2 Snrpel1 Serp1 Snrpb Slc25a3 Rps11 Marcks Tmed2 LOC685548 Cyb561a3 Selenop Bzw2 Dnase1l3 Lck Sp110 Mtarc2 Ss18 Cstb Cblb Selenow Ifngr1 Myh9 C17h6orf62-ps1
Stk10 Ranbp9 Sltm Prkd2 Psme2 Hmox1 Maf Ssr2

Down-regulated or lower (317):
Snx3, Hmgb2, Eif4e2, Bpgm, Spon2, S100a9, Ccna2, Arid2, Nfe2, Ndufaf8, Usp7, Mag, Fbxo7, Cbx5, Tmem134, Ibsp, Ran, Eif4ebp1, Tcf19, Tnpo3, Uqcc2, Fcna, Cggbp1, Ldha, Oasl,
Nup210, Ndufb11, Isca1, Pts, RGD1561181, Phospho1, Nxt1, Atosb, Tacr1, Ppp1r9b, Dnajc9, RGD1564906, Tpm2, Psmd9, Psmc2, Asns, Sae1, Zmat2, Ing4, Hdac1, Bach1, Nudt16l1, Furin, Mdc1, Phb2,
Akt2, Tubb5, Wscd1, Dut, Naxe, Memo1, Fcgrt, Sod1, Bnip3l, Zdhhc16, Inhbe, Cyb5a, Chst10, Lyl1, Cnppd1, Mmp14, Hk1, Pfdn1, Incenp, Orm1, Mrpl17, Eln, Baat, Tyrobp, Ptpa,
Guk1, Psmb10, Slpi, Sparc, Anp32e, Fen1, Cdkn2c, Xpo7, Carhsp1, Tmem176a, Flna, Abcb6, Puf60, Dhrs1, Dctpp1, Timm13, Swi5, Cdca8, Gypc, Csde1, Nptxr, Sumo3, Prps1, Sert1, Lgals3bp,
Minpp1, Rgs12, Mcm5, Mknk1, Rexo2, Gda, Gata1, H1f0, Sycn, Rarres2, Rps17, Rps10, Anapc15, ARD1, Abtb1, Stx5, Mki67, Wdr83os, Nedd4l, Ctbp1, Pklr, Mta2, RGD1563521, Prelid1, Mmp2,
Dohh, Mpst, Erp29, Copz1, Tprg1l, Hmga2, Psmb3, Mob2, Gpcpd1, Cela1, Smad5, Hbs1l, Faap24, Tarbp2, Mrpl28, Glul, Rnps1, Wbp2, Ybx3, Pola2, Usp32, Msrb1, Cox14, Prc1, Fech,
Alas2, Mogs, Ca2, Arl6ip5, Kntc1, Med25, Atg101, Mybl2, Eif2s1, Lmo4, Tmem223, Ap2m1, Gp2, Nedd8, Psmd13, Cdk1, Clcn1, Odc1, Rabl6, Ube2l6, Ckap5, Fancd2, Lig1, Rps3a, Arf5,
Kmt5a, Papss1, Taldo1, Tor1aip1, Fcnb, Nlgn2, Capn15, Dlgap5, Pmvk, Nup93, Ssna1, Tmem50a, Mdh2, Rec114, Arl4a, Eif5, Psmd3, Sars1, Urah, Psmd2, Pom121, Ndufb8, Psmb7, Eif4a1, Ubl4a,
Uqcrh, Rrm1, Map2k5, Smox, Rbm8a, Sdhb, Maml3, Kel, Abcb10, Alad, Khk, Emb, Tmem14c, Pck2, Lzts2, Stmp1, Pbx3, Psmc4, Ypel3, Mpp1, Mbd3, Pcolce, Dusp11, Zfp219, Polr2i,
Prdx2, Tfrc, Alox15, Ubqln4, Dus1l, Prf1, Kcnn4, Calm3, Amfr, Hal, Rhoc, Cops6, Cpa1, Lamtor1, Rela, Tmcc2, ELA2, Itpa, Sdcbp, Fcf1, Mrps5, Mrps33, Haus4, Rnf10, Dhrs11,
Urod, Cops4, Ptprj, Gadd45a, Rsad2, Trak2, Kifc1, Actl6a, Cdc45, Ucp2, Ncaph2, Tuba1b, Pole4, Lrpap1, Grn, Prph, Hemgn, Gins1, Tubb4b, LOC366772, Tmem256, Ttn, Mgat3, Stmn1, Trappc1,
Rai14, Lsp1, Dusp2, Atp6v0b, Tpt1, S100a4, Srd5a3, Sgta, Vim, Prcc, Rfc3, Adora3, Creg1, Supt16h, Bacc1, Racgap1, Tcp1, Psme4, Dnajc15, Fn3k, Vps51, Npc2, Clps, Ypel4, Prg2,
Babam2, Spc24, Sub1, Popdc2, Cdr2, Ifrd2, Pla2g1b, Bcas2, Banf1, Cox7b, Nme1, Mkrn1, Cenpt, Arhgap11a, Rapsn, Hmbs, Lage3
